Organism: Homo sapiens
Source: Enrichr library Old CMAP
Set type: genes differentially expressed after treatment with a drug or compound
Resource: http://www.broadinstitute.org/cmap/

Up-regulated or higher (100):
ABCA7, ABCC3, ACAN, AGTR1, ANKRD12, APLP1, ARID3B, ATF3, ATG10, BHLHE40, CCL27, CD86, CHAC1, CLCA1, CLDN17, CRHR2, CTIF, CTNND2, CTSO, DDIT3, DDIT4, DICER1, DNASE1L2, DOP1B, DUSP1,
DUSP10, EDNRA, EGR1, FGF18, FOS, FOSB, FOXI1, FRMD4B, FSCN3, GEM, GPATCH2L, GSTCD, H2BC4, HABP4, HBEGF, HDAC5, IER2, IFIT1, IFT70A, IGL, IRF8, IRS2, JUN, KDM4C, KLF2,
KLF6, LILRB3, LOC100288387, MAFF, MAGEA3, MUL1, MYO15A, NAB1, NDST1, NR4A1, NR4A2, NR4A3, OASL, PDAP1, PDE4DIP, PER1, PLAU, PLCB1, PPIL2, PRB1, PTGIR, PTPRS, PTPRU, RCAN1, RELB,
RHBG, RIF1, RND1, RSPH14, SAT1, SDHB, SDS, SLC15A1, SLC67A1-AS, SLC6A9, SLC7A11, SLCO4C1, STK11, SUN1, SYDE1, TAB1, TBC1D19, TCF20, TCF7L2, TMEM63A, TNFAIP3, TRIM31, UPF3A, VPS9D1, ZFP36

Down-regulated or lower (100):
ADAM15, AGPAT3, ALDH1B1, ALKBH4, ARHGAP11A, ARHGDIG, BCAS1, C19orf73, C5AR2, CAMKMT, CCNE1, CCNO, CDK3, CDKL3, CHML, CHST11, CLSPN, CMAS, COCH, CTDP1, CYP27B1, DEAF1, DELE1, DGKE, DNAJC7,
DYNC2H1, DYNC2I1, E2F8, ENTPD7, ENTREP1, FABP5, FAM86C1P, FCF1, FKBP5, FPGS, GAMT, GCHFR, GLB1L2, HP1BP3, INO80D, INSIG2, KCNJ3, KCNN4, KPTN, LCP1, LIG4, LOC100288007, LOC100288939, LRP5, LY6G6C,
LYPLA2P1, MATK, METTL4, MICAL1, MRNIP, MRPL44, NIPAL2, NPM3, NRGN, NUBP2, ODF2, P3H4, PADI1, PDLIM2, PGCKA1, PIGK, PIP4K2B, PLCB3, PLPP2, PTDSS2, PYCR3, RAB3IL1, RAB8B, RHPN1-AS1, RIN2,
RNASEL, RNF121, ROBO1, RPAP1, RPS6KA3, SERPINA5, SETD6, SMPD2, SNAPC2, SOX3, TEAD3, THAP1, THNSL1, TNKS2, TXLNG, UBXN8, VAX2, XYLT2, ZBED1, ZDHHC14, ZNF205, ZNF446, ZNF573, ZNF665, ZNF668

Gene set: chlorprothixene-2627
